Experiment: NFYC KD MOUSE GSE56838 CREEDSID GENE 1343 DOWN
Species: Mus musculus (genes given as human orthologs)
Database: ChEA3 benchmark signatures
Content: genes that go down after a single transcription factor is knocked out, knocked down or overexpressed (GEO study)

Genes (186):
A2M, AASS, ACAT2, ACBD7, ACOT1, ACTN3, AIFM1, ALKBH6, AMER1, ANKMY2, ANKRD37, ANO9, ANP32A, ARRDC2, ARRDC4, ATF4, ATP10D, AURKB, AURKC, B4GALNT4, BBS10, BLNK, BNIP3, BRWD3, BST2,
CABP4, CAMKV, CCDC89, CCNG2, CDC14B, CDC25B, CDC25C, CDCA7L, CDYL2, CEACAM20, CHAC1, CHSY1, CKS1B, CNPY1, COMMD10, CRIPTO, CSAD, CYB5B, CYP20A1, CYP39A1, DHCR7, DHDH, DHTKD1, DICER1, DND1,
EBP, EDF1, EGLN3, EGR1, EHHADH, ELP4, ENPP4, ERGIC1, EXOSC1, EZH2, FAM111A, FAR1, FBXO5, FGF17, FREM2, FRMD4A, FXYD6, FZD5, G3BP1, GJB5, GLI2, GNA15, GPT2, GPX7, GSTM2,
GTSF1L, H2AX, H3C2, HINT2, HPDL, HSP90B1, HSPB6, IARS1, ILF2, INHBB, IVD, KDM4A, KLHL13, KYAT3, LACTB2, LEFTY1, LEFTY2, LRRIQ4, LY75, MAP10, MCF2, MIA, MICAL1, MKI67, MORN4,
MPND, MRPL41, MSL3, MTERF2, MYL7, MYO1F, NDRG2, NDRG4, NKX6-3, NONO, NPHS1, NT5C, OOEP, OTUB2, PCK2, PDCL, PDGFRB, PFKP, PGGHG, PGK1, PGP, PHPT1, PIMREG, PLA2G1B, PM20D1,
PNPO, PNRC2, POGLUT2, POLR3GL, PORCN, PPP1R1A, PRKACA, PSAT1, PYCR1, QDPR, RAD51C, RASSF7, RBBP9, RCCD1, RCN3, REC8, RNF5, SAPCD2, SDF2L1, SEMA4A, SFRP1, SLC11A1, SLC2A8, SLC47A1, SLC6A15,
SLC7A1, SLC7A3, SMARCA1, SMARCD3, SMIM13, SMOC1, SMPDL3B, SMTNL2, SNHG3, SPTSSA, STARD4, STMN2, STYXL2, TCEANC, TCL1A, TEKT1, TM7SF2, TMEM160, TMEM256, TMTC4, TNFSF11, TNFSF13, TRAF2, TRH, TSPO,
TTPA, TUBB2B, VASH2, WBP1, WFS1, XKR5, YIF1A, ZBTB8B, ZDHHC12, ZIC2, ZIC5
